Set: CPC001 VCAP 6H-ikk 16-10.0
Species: Homo sapiens
Database: Enrichr library LINCS L1000 Chem Pert
Set type: genes differentially expressed after treatment with a drug or compound
Resource: https://clue.io/

Up-regulated or higher (44):
LOXL1, NAXD, SPICE1, TMT1A, AKAP8, SOS2, NOTCH1, EPS15, SLC26A1, COPS7B, LAMB4, BATF, ABL1, CFAP45, LIG3, CHRDL1, CASQ2, MSH6, CRISP1, AGK, GNB5, RREB1, DLGAP1, TAX1BP1, COL1A1,
OGFOD2, DSG2, TBC1D31, PLCE1, SIRT3, CEP135, TDRD3, LMO4, L1CAM, CLPX, KCNK1, OPRM1, MTMR8, FUS, SOX11, CBFA2T2, SIGLEC8, ADH5, CIZ1

Down-regulated or lower (25):
ADCY2, AKR1C1, ATG9A, ATP6V1D, BTBD7, C1orf35, C2, CCDC144A, CCND3, COASY, CREB3L1, EED, GABBR1, ICAM3, IL1B, LYRM1, MBNL2, NALF2, NOSIP, NRAS, PIGB, PLS1, RFX5, RNMT, TERF2IP
